Organism: Homo sapiens
Source: Harmonizome dataset NIBR DRUG-seq U2OS MoA Box Gene Expression Profiles
Set type: drug perturbation
Association: gene-drug perturbation associations by differential expression of gene following drug perturbation
Measurement: gene expression by RNA-seq

Increased expression (28):
- BOLA2B (bolA family member 2B)
- RPS29 (ribosomal protein S29)
- RPL38 (ribosomal protein L38)
- POTEJ (POTE ankyrin domain family member J)
- SLIRP (SRA stem-loop interacting RNA binding protein)
- MT2A (metallothionein 2A)
- MT1E (metallothionein 1E)
- SNRPD2 (small nuclear ribonucleoprotein D2 polypeptide)
- CSTA (cystatin A)
- SF3B6 (splicing factor 3b subunit 6)
- IER5L (immediate early response 5 like)
- RPL31 (ribosomal protein L31)
- TMA7 (translation machinery associated 7 homolog)
- S100A10 (S100 calcium binding protein A10)
- CHMP2A (charged multivesicular body protein 2A)
- RPL36A-HNRNPH2 (RPL36A-HNRNPH2 readthrough)
- TTF2 (transcription termination factor 2)
- NPIPB15 (nuclear pore complex interacting protein family member B15)
- SYPL1 (synaptophysin like 1)
- ELOB (elongin B)
- MIS18BP1 (MIS18 binding protein 1)
- ATP5F1C (ATP synthase F1 subunit gamma)
- KIFAP3 (kinesin associated protein 3)
- UQCR10 (ubiquinol-cytochrome c reductase, complex III subunit X)
- RPS21 (ribosomal protein S21)
- SNAP25 (synaptosome associated protein 25)
- ATP5F1E (ATP synthase F1 subunit epsilon)
- SAMD14 (sterile alpha motif domain containing 14)

Decreased expression (982):
COMMD7, RAB5IF, PMF1-BGLAP, SFPQ, MICA, NUBP2, IDH3G, WDR82, HDHD5, ERRFI1, CSAG3, FBXO9, ATPAF1, AP1S1, NTHL1, STRIP1, OBSL1, QDPR, CBX7, ANP32A, MLEC, TOMM20, CCNY, SPG7, GJD3,
PEA15, EIF2AK2, ARPC5L, CYREN, GET4, OXSR1, FPGS, SIN3A, PCNX1, TAX1BP3, SHMT2, SLC2A4RG, APEX2, MMAB, SLC25A26, IRF2BP2, ORAI2, LTAP1, NFYC, RPRD2, PTK2, FBH1, RUFY1, PARVB, CETN2,
SRPK2, NDFIP1, COMMD4, TM4SF1, CBX4, SDF4, CENPH, RRAGA, CPNE2, EXOSC6, SCAMP2, TADA2B, CDK5RAP1, AP4M1, SLC6A8, TRIAP1, USP22, GAS6, BNIP3L, CMTM3, DNM1L, ANAPC7, MFN2, METAP2, MCRIP1,
STK40, RXRB, PPP1R26, VKORC1L1, GYG1, PPP4R1, ZDHHC12, TPD52L2, TSHZ3, CYFIP2, KMT5A, RNF216, PRC1, BSG, NUMA1, TP53I3, CTDSP2, DNAJC11, HMOX1, NUCB1, ARF6, KHDRBS3, DDX39B, SNAP47, SFXN3,
NCSTN, ADORA2B, SNX11, CRK, ADIPOR1, SPSB3, BMP1, PSPC1, OSMR, KNOP1, GFER, DDX55, LAMP2, CLTA, CORO1B, CENPO, DCP1B, TXN2, TRIP12, STOM, YEATS2, NRM, CREB5, RECQL4, VRK3,
TRIM47, MRPL53, SUPT6H, JPT2, CEP104, NPR2, CUL4A, LRRC37B, LAMP1, ZNF185, BANF1, TM2D3, MIA3, PPP2R5C, BPTF, CCDC12, VEZF1, PLCB3, NUP98, ZFAND2B, ANKRD54, BCL11B, MCUR1, TCF7L2, NDC1,
CLK3, GAK, MKRN2, MYDGF, DHRS4L2, STK24, CSNK1G2, DERPC, SIRPA, ANAPC1, C1orf122, USP25, MGME1, MANEAL, RHOQ, TK1, TRADD, KIRREL1, DRC4, MARVELD1, COLEC12, MAGEA1, HMBS, ARHGEF1, MSRB3,
NECAP2, PREB, EMD, JMJD7-PLA2G4B, GALNT2, TLNRD1, PFKL, RNF26, FOXF2, ZMPSTE24, F2R, THAP7, NUDT21, TRAF4, POLD4, SYDE1, ESPL1, NUDT1, C8orf88, P3H1, EXOC7, RPRD1B, NAGK, PPP2CA, LTBP3,
CAV1, KLC1, TCF12, DHCR24, TMEM50B, IER5, CALD1, ATP6V1A, DCAF16, AEBP1, NKAPD1, ANLN, TNFAIP1, DLST, S100A4, GSK3A, GATAD2A, ATP5F1D, TSR2, ZMAT2, IRF1, RHEB, CHID1, EIF4G1, ATF6,
DYRK4, LANCL1, MTMR3, PCBD1, CDKN1C, NCOR1, VLDLR, EIF1, MIIP, KIFC1, AGPAT1, ESCO2, NOL6, NOL4L, LIX1L, THYN1, GNA12, MLLT6, TECR, PDZD2, ZNF3, INAFM2, DNAJC7, PCBP4, OSGEP,
KIF1B, PMEPA1, RPUSD1, SLC25A10, RHOC, PRKCSH, GNG11, B4GALT3, DALRD3, SEC61G, MORF4L2, TSSC4, FIBCD1, PIGS, OTULIN, ABHD14A-ACY1, UBE2M, RAB1B, C1orf35, SETD6, SLC61A1, PDPN, GALNS, TIA1, RGS10,
UBIAD1, PRPS2, ZFYVE21, RFX5, MTCH2, DCTN5, TACR1, GMPR2, CDK4, RAB33B, NEDD8, MCM3, DCTN2, EPB41L3, UBFD1, PPM1G, PTRH1, GPC1, RPL4, POLGARF, UNG, TP53RK, RMI2, ISY1-RAB43, TSC22D4,
MVK, TIMM10B, RPP25L, ZFP64, POLR3GL, TXLNA, NOC4L, DPEP3, ZMYM3, CERS2, EIF3B, UBE2Q2, ZKSCAN1, JMJD8, TOMM70, NFATC1, RGS19, BIRC5, AKAP12, CPNE1, FANCE, TLCD3A, ORMDL3, TFCP2, FASTK,
ALG2, RDH11, SF3B3, TMEM37, C11orf24, EFNA1, PYM1, EFCAB14, PRXL2C, CEP131, ARHGEF10, SAMD11, MVB12A, FHL2, IPO11, MICALL2, SLC7A1, INO80E, SLC39A14, CABIN1, CCDC97, CHAF1A, TYRO3, CDK2AP2, DDHD2,
FLNC, IMPA2, CCNE1, MEAF6, MXD4, CCDC137, ELP5, HYLS1, DHX8, SVBP, SNAP23, FIS1, NFE2L1, USF2, GPBP1, SMARCC1, TOR1AIP1, RRAS, HYOU1, MMP24, CDCA2, GRWD1, HMG20B, PLEKHG2, SELENOO,
PPIL1, PDIA4, ARFGAP3, DYNC1H1, SPARC, KLF13, DCTN1, PPP6R2, AACS, ASCC1, DUSP28, SACS, MAP4K2, SMYD5, PTPRK, ZNF33A, EEF1A1, SYS1, HDDC3, MTCH1, VASN, MTMR12, RRAS2, PRKCZ, GPANK1,
CCDC32, ENTR1, GSTM3, MUL1, MRPS18A, FAM53C, DPP9, HIGD1A, DSTYK, ITM2C, SRD5A1, AQR, NFS1, GPS1, TCOF1, ABHD4, RASA4B, GSDME, MARCKSL1, RTN4R, PIK3IP1, L1CAM, ECHS1, TRAPPC6A, TRIM11,
ZFYVE26, EIPR1, C2orf42, AKIP1, JOSD2, VPS4B, GXYLT1, DOLPP1, IVD, ATG16L1, CAPN2, AFG3L2, PLCG1, YWHAQ, GLRX5, ABHD17B, SLC25A36, ACTR5, RRBP1, TOX4, ANTXR1, ALG1, IP6K2, ARHGEF26, DHX37,
SSBP3, PEMT, CEBPD, ZNHIT6, GOLGA7, B4GALNT4, DPYSL4, PLK2, CDC25C, ZNF496, PIGH, CLTC, SPOP, PIMREG, SF3A1, CHPF, CLTB, WAC, HRNR, TUFM, GRPEL2, PCGF3, LFNG, C11orf71, DCAF7,
MAGED1, B9D1, GPR137, SEPHS1, UGCG, NEMP1, FOXJ2, UACA, CSRNP1, WBP1, NR2C2, BCLAF1, BCAS2, SERTAD3, TESK1, TSR1, NCOA4, HIGD2A, ELMO2, MYC, MAZ, APTX, UBE2Z, POLR3D, COG4,
RPL10A, ANXA5, NEIL3, HENMT1, USP19, SERINC1, RAD51, DPP8, SERGEF, ID1, SCO2, ZBTB17, HNRNPH2, PJA1, RAB8A, GINS3, ASS1, DTX3L, CERS6, COPS7B, DESI2, DTYMK, NLK, HAUS2, TBL2,
C11orf96, CHST14, NPRL2, ZNF664, BCKDHA, NDUFAF2, BAG5, TCEAL4, RPL11, SDSL, SCD, MAGEA3, MYRF, FLNB, TLN2, TMEM192, MEAK7, SMIM15, TMSB4X, TDP2, POMT2, SYVN1, RAP1A, RABGGTA, CCDC124,
TRPT1, BNIP3, FAF1, B4GAT1, PARL, TNFAIP8L2-SCNM1, ATP6AP1, TARDBP, MRM3, DDX11, HOXB3, RABGAP1, RNASEH2A, ASB8, CUL1, TKFC, MAGEB2, TXNDC11, DHX16, TRAF3, MAF1, LRRC41, SYTL1, HSPA13, NIPA1,
AZIN2, SPG21, SHKBP1, RNF121, NIPSNAP1, PRKCA, LONP1, SART3, CARM1, SPSB1, ELP2, CCDC47, FSTL3, KAT6A, LZIC, AK5, ANTKMT, SEPTIN6, SDHAF3, NAA15, SDC3, KHNYN, FXR1, ENO1, SETD1A,
SMOX, MBD1, IER2, TBC1D25, RAB34, PDHA1, GRB10, ERCC8, SETD7, UBR5, INPP5K, DAZAP2, PGLS, UVRAG, CTU2, COQ8A, TMEM25, TAF6L, PCGF5, SEPHS2, PARK7, USP39, ARRB1, EDARADD, NOP10,
ZNF787, CPSF7, TAOK1, CUL2, ST20-MTHFS, CERCAM, INTS7, PCK2, FBXO42, ATG2A, GTF3C3, HMCES, ERCC6, TYW2, CD81, ARFRP1, ZBED3, TPGS2, KCTD13, POMZP3, SLC44A1, HSPBP1, RTCB, ARPC4-TTLL3, COLGALT1,
TBC1D5, UNC13B, CTSZ, DDX46, RAVER1, TEAD2, MISP, GLYAT, FEM1C, YPEL1, EHMT2, L2HGDH, TINF2, WDR45, NUB1, POGZ, PDCD4, SUPV3L1, IFT38, AKIRIN2, EXOSC3, ZSCAN21, PITRM1, DHRS2, SLC9A8,
RHOA, AGTPBP1, USP32, CALCOCO2, TP53BP2, PITPNM1, RPS4X, PLEKHB2, CENPM, TTC17, PRPF19, NAIF1, SLC7A6, ATP6V0B, CUL4B, B9D2, CLPTM1L, VCP, STRADA, IMMT, BRK1, BUB1, CNPY2, GTF3C5, SPHK1,
C6orf15, FDXR, EEF2KMT, SLC25A21, KANSL3, AGGF1, UBE2E3, PPAN-P2RY11, MTHFD2, TMEM250, WARS2, SAMD1, TCTN3, CANX, MMP9, POM121C, HNRNPD, RPL7, FOXN3, LSM4, NAF1, STX7, IQSEC1, GNB2, ETV5,
MCM7, SRMS, GDPD5, CCDC74B, MSMO1, MMP19, PRMT2IP, CDKN2D, CDK12, ERGIC3, RASSF8, NTAN1, COA7, SLC41A3, CMC4, ZNF48, MOCS2, RPS6, NARS2, PECR, COPG1, MAPKAP1, PRADC1, MAK16, TYMS,
GFM2, ICE2, VPS72, WNT5A, MAP7D1, CEP250, COX10, POLR3K, RPL3, FEZ2, TFE3, CHCHD3, SEPTIN10, PPOX, KRT34, AP2A2, PEX13, B4GALT7, ING5, FSTL1, KLHL13, ERI3, PPME1, MRPL37, ROCK2,
SGCE, ZNF469, MAST2, CTDSPL, SH2D5, SUPT7L, SPEG, ACSF3, AGBL5, RNF103-CHMP3, PPFIA1, IRGQ, ZNF133, TRIM3, CNOT8, PLK3, GPX4, YIF1A, ARPC2, CRKL, GKAP1, EPB41L4B, ARAF, EPS8L2, NAXD,
UNC119, FBXW7, ANAPC11, POTEF, GPR108, MFAP2, TUT4, ZCCHC24, CASP6, TPI1, LY6E, CKLF-CMTM1, PHGDH, NRAS, NBR1, ADD1, TSEN34, SMG1, ULK1, RBMXL1, APBB1, COMMD10, RIPOR2, BCL9L, THG1L,
SAV1, RPL10L, FITM2, PARP6, SDK1, EXOSC8, PROC, SH3BP4, LPIN2, TRMU, RPL15, FUZ, TFPI, FASN, WWP2, SCAF4, DTX3, C12orf57, PRKACB, HNRNPU, EDC3, NECAB3, GDNF, HIRA, TPT1,
PDF, DVL2, KEAP1, RAB5C, SYCP2, FUCA2, DNAJB1, HINFP, MRPL12, CEP85, NKIRAS2, CABLES2, PRKAR1A, TRAPPC11, KRT14, PML, STOML1, RANBP2, CUL7, RPF2, WNT11, NUP214, ZNF580, PIDD1, PPCDC,
DENND5A, UXT, BCAR1, KCTD5, ARHGAP5, JPT1, COL27A1, TLR4, PVR, KIF20B, SLBP, DDRGK1, TVP23C-CDRT4, NR1H2, UBE2F, P2RX4, TPRA1, ZNF358, RHOBTB3, KRT80, RAPGEF2, TMTC3, BAK1, EEPD1, LRRC45,
HAX1, SMG9, MECR, ATP6V0C, APRT, AUNIP, CNOT7, NPM3, DHFR, CHD1, WNT6, VPS13D, AMFR, SMARCA5, RTL10, CPE, MRPL51, TMA16, ACVR1, ZDHHC7, SC5D, DOK1, TOP1MT, TNRC18, TTC9,
UBR1, ZNF326, RPUSD2, FASTKD5, ZNF71, PRR12, RPS3A, JUN, VPS26C, SHARPIN, RC3H2, LSM1, ACOT13, DGKZ, CDCA8, RIN3, PCYT1A, RNPS1, SPACA9, TUBB, DHX57, TAGLN, FBXO2, RAB3IP, BCL2L13,
PNPLA6, TOP3A, EXOC4, YWHAH, PTPRM, RNF126, ARPC1A, SPPL2A, AP5Z1, RPSA, CADM4, SFTPA2, EIF6, CREBBP, PPP2R2A, CKAP5, SAFB, ASTN2, MCM8, CEBPB, DDX50, UBE2I, DDOST, LRRC4B, ZNF451,
SLC27A5, PSMB5, CTTNBP2NL, CHAC2, BECN1, RBM42, PPIF

Set: BC-63-DM76_10uM
Dose=10uM, Cgs 22745 (Novartis, 6439321)
Link: https://pubchem.ncbi.nlm.nih.gov/compound/6439321
